Organism: Homo sapiens
Source: Enrichr library LINCS L1000 Chem Pert
Set type: genes differentially expressed after treatment with a drug or compound
Resource: https://clue.io/

Up-regulated or higher (45):
ADCY1 ALOX5AP APOD ASPN CDKN1C CHGB COL5A2 CYFIP2 EEF1A2 EIF1AY FABP4 FADS1 G0S2 GSTP1 H2BC5 HOXC6 IGFBP3 ISYNA1 LRRFIP1 LSM4 LTA4H LYN MAL MAP1B NDUFS8
NEFL NID2 NPDC1 NT5DC2 PAPSS2 PLBD1 PRAME PRKCB PRKCZ PXMP2 QPRT RPS4Y1 SERP1 SKAP2 SKIC2 SNHG32 TMEM131 TPM2 UCHL1 WFDC2

Down-regulated or lower (119):
KRT23 SNAI2 NKX3-1 BAG3 CXCL10 MED17 CCL8 SIAH1 MCL1 BAMBI IGLJ3 RCAN1 IER2 PTRH2 TFAP2C EGR2 IRF1 PDZRN3 CDCA4 IGHM GABPB1 MIEF1 NUP62 HSPA6 ID3
BMP2 IGKV4-1 DNTTIP2 WTAP LCN2 PDE4B IFIT5 S100A7 TICAM1 CLDN3 SGK1 FRZB SSBP2 FABP7 IFIT1 MAT2A EFNA1 PER2 ZMIZ1 BAG5 AURKA CHIC2 CSNK1D ARID4B NXT1
NOP16 S100A9 TCIM MAPK6 CCR7 CLDN4 SOX9 IGKV1-5 FZD5 IER5 KHDC4 CPE KBTBD2 SYNJ2 TGIF1 TOB1 CXCL11 MYC ZFP36L2 RGL1 SLC30A1 KLF9 FEM1B CDC42EP4 NET1
GEMIN4 NRIP1 REG1B TBP RRS1 DUSP5 ID4 DDIT4 TOB2 CEBPZ RAP2B WDR43 HERPUD1 ADO NFKBIA SMAD7 BCL10 DKK1 AZGP1 EED DSC2 TACSTD2 TBX3 MAFF CDKN1B
ISG20L2 CALML5 GTF2B DNAJB1 TIPARP HSPB8 IER3 WEE1 CANT1 INHBB IMP3 SATB1 GPNMB ETS2 RHOB IFRD2 HES1 UMPS SIK1

Gene list: LJP006 SKBR3 3H-CGP-60474-10
